Organism: Homo sapiens
Source: Harmonizome dataset NIBR DRUG-seq U2OS MoA Box Gene Expression Profiles
Set type: drug perturbation
Association: gene-drug perturbation associations by differential expression of gene following drug perturbation
Measurement: gene expression by RNA-seq

Increased expression (2):
FBXW5 VIM

Set: AB-00-HA50_1uM
Dose=1uM (Novartis)
